# CPC003 HCC515 24H-c-1-10.0

Organism: Homo sapiens
Source: Enrichr library LINCS L1000 Chem Pert
Set type: genes differentially expressed after treatment with a drug or compound
Resource: https://clue.io/

Up-regulated or higher (52):
- AAK1 (AP2 associated kinase 1)
- AASS (aminoadipate-semialdehyde synthase)
- ABCB6 (ATP binding cassette subfamily B member 6 (LAN blood group))
- ABHD6 (abhydrolase domain containing 6, acylglycerol lipase)
- ACAA2 (acetyl-CoA acyltransferase 2)
- ATP5PO (ATP synthase peripheral stalk subunit OSCP)
- BET1 (Bet1 golgi vesicular membrane trafficking protein)
- BFSP1 (beaded filament structural protein 1)
- CCND2 (cyclin D2)
- DBI (diazepam binding inhibitor, acyl-CoA binding protein)
- DNTTIP2 (deoxynucleotidyltransferase terminal interacting protein 2)
- DYNC2LI1 (dynein cytoplasmic 2 light intermediate chain 1)
- ECD (ecdysoneless cell cycle regulator)
- EPS8L2 (EPS8 signaling adaptor L2)
- GABPB1 (GA binding protein transcription factor subunit beta 1)
- GNL3L (G protein nucleolar 3 like)
- HADH (hydroxyacyl-CoA dehydrogenase)
- IFNA14 (interferon alpha 14)
- IFT122 (intraflagellar transport 122)
- ITGA2 (integrin subunit alpha 2)
- ITPKC (inositol-trisphosphate 3-kinase C)
- ITPR1 (inositol 1,4,5-trisphosphate receptor type 1)
- KCNJ12 (potassium inwardly rectifying channel subfamily J member 12)
- KIF15 (kinesin family member 15)
- KLHL9 (kelch like family member 9)
- KTN1 (kinectin 1)
- LHCGR (luteinizing hormone/choriogonadotropin receptor)
- MOG (myelin oligodendrocyte glycoprotein)
- MPP3 (MAGUK p55 scaffold protein 3)
- NEU2 (neuraminidase 2)
- NPM1 (nucleophosmin 1)
- NR2E3 (nuclear receptor subfamily 2 group E member 3)
- PGGT1B (protein geranylgeranyltransferase type I subunit beta)
- POU4F2 (POU class 4 homeobox 2)
- POU4F3 (POU class 4 homeobox 3)
- PPFIBP2 (PPFIB scaffold protein 2)
- RAD50 (RAD50 double strand break repair protein)
- RBM34 (RNA binding motif protein 34)
- RRAGA (Ras related GTP binding A)
- STUM (stum, mechanosensory transduction mediator homolog)
- TBC1D1 (TBC1 domain family member 1)
- TCP10L3 (t-complex 10 like 3 (pseudogene))
- TCTN1 (tectonic family member 1)
- TJAP1 (tight junction associated protein 1)
- TJP1 (tight junction protein 1)
- TMEM161A (transmembrane protein 161A)
- TRPM3 (transient receptor potential cation channel subfamily M member 3)
- TXNRD1 (thioredoxin reductase 1)
- WASHC3 (WASH complex subunit 3)
- YME1L1 (YME1 like 1 ATPase)
- ZWILCH (zwilch kinetochore protein)
- ZWINT (ZW10 interacting kinetochore protein)

Down-regulated or lower (59):
- DHRS2 (dehydrogenase/reductase 2)
- HOPX (HOP homeobox)
- C6orf62 (chromosome 6 open reading frame 62)
- TLE1 (TLE family member 1, transcriptional corepressor)
- CORO1A (coronin 1A)
- HES1 (hes family bHLH transcription factor 1)
- CREBBP (CREB binding lysine acetyltransferase)
- PTGS1 (prostaglandin-endoperoxide synthase 1)
- GARRE1 (granule associated Rac and RHOG effector 1)
- CACNB1 (calcium voltage-gated channel auxiliary subunit beta 1)
- DPYD (dihydropyrimidine dehydrogenase)
- HHEX (hematopoietically expressed homeobox)
- ADM (adrenomedullin)
- BCAT1 (branched chain amino acid transaminase 1)
- DDX19A (DEAD-box helicase 19A)
- CYP2A7 (cytochrome P450 family 2 subfamily A member 7)
- PNLIPRP2 (pancreatic lipase related protein 2 (gene/pseudogene))
- ASAP3 (ArfGAP with SH3 domain, ankyrin repeat and PH domain 3)
- HEATR1 (HEAT repeat containing 1)
- BAX (BCL2 associated X, apoptosis regulator)
- FXR1 (FMR1 autosomal homolog 1)
- DKK3 (dickkopf Wnt signaling pathway inhibitor 3)
- CLINT1 (clathrin interactor 1)
- IFNGR1 (interferon gamma receptor 1)
- CCNF (cyclin F)
- DLEC1 (DLEC1 cilia and flagella associated protein)
- CCNB1 (cyclin B1)
- YJU2 (YJU2 splicing factor homolog)
- GUCY1B1 (guanylate cyclase 1 soluble subunit beta 1)
- DRAP1 (DR1 associated protein 1)
- COL8A1 (collagen type VIII alpha 1 chain)
- HNRNPL (heterogeneous nuclear ribonucleoprotein L)
- IDH2 (isocitrate dehydrogenase (NADP(+)) 2)
- ABHD2 (abhydrolase domain containing 2, acylglycerol lipase)
- IDH1 (isocitrate dehydrogenase (NADP(+)) 1)
- CHKA (choline kinase alpha)
- PTK2B (protein tyrosine kinase 2 beta)
- KCNJ5 (potassium inwardly rectifying channel subfamily J member 5)
- CYP51A1 (cytochrome P450 family 51 subfamily A member 1)
- DSCR4 (Down syndrome critical region 4)
- ARHGAP25 (Rho GTPase activating protein 25)
- ATP6V0A2 (ATPase H+ transporting V0 subunit a2)
- GNA15 (G protein subunit alpha 15)
- ALDH5A1 (aldehyde dehydrogenase 5 family member A1)
- HCG4B (HLA complex group 4B)
- ADAP2 (ArfGAP with dual PH domains 2)
- NR0B1 (nuclear receptor subfamily 0 group B member 1)
- ACSF2 (acyl-CoA synthetase family member 2)
- CLDN7 (claudin 7)
- NR0B2 (nuclear receptor subfamily 0 group B member 2)
- B4GALT7 (beta-1,4-galactosyltransferase 7)
- RASGRF1 (Ras protein specific guanine nucleotide releasing factor 1)
- SIRT5 (sirtuin 5)
- EGFR (epidermal growth factor receptor)
- BCL2 (BCL2 apoptosis regulator)
- PRB1 (proline rich protein BstNI subfamily 1)
- PSMC6 (proteasome 26S subunit, ATPase 6)
- DRD1 (dopamine receptor D1)
- BICD1 (BICD cargo adaptor 1)
